Organism: Homo sapiens
Source: Enrichr library RNAseq Automatic GEO Signatures Human
Set type: genes differentially expressed between conditions of a GEO RNA-seq study

Up-regulated or higher (250):
TRAF1, PSEN2, EMP3, IL7R, IGFBP3, FERMT3, STAG3, IFT27, AGPAT4, ZNF300P1, FMO4, C3, TANK, TXNIP, TSPYL5, TWF1, SESN1, CAMSAP2, SEMA4B, DENND2D, NCF1C, C2CD2L, ZBTB22, RGL2, TMEM259,
WASHC2FP, KLF10, TLR6, WASHC2EP, RAB12, GTF2IP1, RESF1, AHRR, TBC1D23, ZNF467, DUSP22, HOXA1, GIMAP1, MAPRE3, RGL3, H2BC12, LRRC56, SLC35D2, B3GALT4, ANKRA2, TMEM200A, TNFAIP2, CXCL13, PXN, BEST1,
RP11-685B14.1, FCRL6, L1CAM, CXCL3, HCK, MILR1, SELENOO, HERC2P9, TNFAIP3, BLCAP, SIAE, NFKB2, ANO8, CLDN7, ADGRE4P, AP5Z1, CD1C, KLHL5, ANTXR2, FMNL1, DLG4, AKT1S1, SLC12A7, NCF1, RUSC2,
PDE9A, AC243687.1, DCAF6, ADCY4, NIBAN2, ACE, DRAM1, NRG1, ZNF641, GLIPR1, SLC43A2, SH3BP2, ACVR1, BTN2A1, COL6A2, PARM1, PCMTD1, DYNLT3, CCDC188, MEIS3, ADIRF, RIT1, GOLGA4, KCTD11, CBLN3,
WASL, EPM2AIP1, ZNF710, RP11-291L22.9, RNF121, REEP3, DOLK, CLCN3, KCTD10, CRY2, TVP23B, LAMB3, NCF1B, MIDN, NDST2, PLD3, LDB1, RHBDD3, KLHL20, SLC37A2, VPS8, ZSCAN30, NT5DC2, CD36, CFD,
OMG, MAP3K10, CCNT2, EPHB3, MYO6, RAB43, HTRA3, KLHL24, RASGRP4, STX4, SECISBP2L, FCSK, KCTD7, DUSP6, MED29, EZH1, BTBD8, WIPI1, CALML4, TBC1D17, CLN3, DNAJB2, ZNF513, GALNT4, ATOSA,
SEMA4D, THBS3, ANXA2, FOXF1, MXD1, SPRED1, C11orf71, KDM7A, SYNJ2BP, ANKRD12, TCIRG1, COL6A1, HDAC11, YPEL5, CPEB1, ADGRE5, CPQ, ITGB2, CYP27A1, TBXAS1, TP53INP1, APOBR, NBPF26, HSD3B7, LOXL3,
NQO2, CFL2, GNPTAB, CCDC90B, PBXIP1, VASH1, DMTF1, MOAP1, RASA3, CD58, RAPGEF3, ZNF224, TGFBR2, ABCC3, SRPX2, STX12, F11R, ITGAM, GPAT3, IFNGR2, GCC2, NRBP2, HBP1, APBB3, MMP14,
ST8SIA4, CLN8, KCNJ1, FOXO4, NPHP3, ZNF655, FLYWCH1, TMEM63A, DBNL, MMP19, UNC5B, MAP4K3, GPR162, RAB2B, PPP2R5B, VAMP3, ZMIZ2, CHPF2, C11orf21, CACFD1, MAPK8IP3, MTSS1, DENND1C, MMRN2, NBPF15,
ALOX5, PARP6, CPEB4, PDE2A, IQSEC2, CCL2, CDKN1C, MARCKSL1, MUC20, TG, PRMT9, AHR, CREBRF, DUSP5, LMTK3, P4HA2, TMEM175, ITPRIPL2, METRNL, PPCS, MAPK13, ABTB1, CALCOCO1, TXLNB, GBP5

Down-regulated or lower (250):
SLC2A5, BARD1, GMPS, RRP15, NASP, DAZAP2, RPL14, DTL, SLC25A5, USP1, DHX33, SRM, NEIL3, CUL1, CDC6, RNF144A, MTHFD1L, UGT3A2, MCM2, CHCHD3, XBP1, PRMT6, DZANK1, CLSPN, CDCA7L,
ANP32B, POC1A, PDCD5, FXN, GEMIN4, MCM10, CDH2, TIPIN, TOE1, SLC2A1, SLIRP, SV2A, LSM7, MSRB3, AHCY, JPT1, APRT, EMB, SKA1, TCF3, CTNNA2, FARSB, ESCO2, SYNPO2, BUB3,
DNAJC9, BRI3BP, KPNA2, PPP1CC, PA2G4, RPA3, RPL23A, TSPO, HNRNPA1, TERT, KCNK5, CENPM, RNASEH2A, TYMS, RPLP0, RPL27A, CEP78, NCAPD2, RPS15A, AK4, MAZ, PXMP2, PDGFD, FIGNL1, BRCA1,
MRPL3, RPL18, NOLC1, NUP88, AEN, PRMT1, CLNS1A, KNSTRN, CAT, HSP90AA1, LSM11, SNRNP40, LIG1, MCM5, EZH2, TMEM97, PDSS1, KIF11, IRF8, SLC7A2, CDC20, SLC27A2, RANBP1, MYBBP1A, POLD1,
LGR4, MSH6, UBE2T, PNOC, SNRPA, FAR2, CCNA1, SMARCC1, AK2, STAR, ORC1, GAL, STMN1, CS, UTP20, RP5-862P8.2, MAP4K1, E2F7, CHAF1B, EXOSC5, DHRS13, DDX31, MTHFD1, SFRP1, EXO1,
SNRPD1, PDZD7, RPS6KA4, COL8A2, RPLP2, OGFOD1, PAQR4, CITED4, STIL, ATAD5, URB2, IMPA2, POLA1, CDC25A, CCL23, RTKN2, DCAF12L1, ASH2L, PAFAH1B3, MRTO4, ADISSP, ACAT1, RNF26, RPS28, ACOT7,
BZW2, EEF1B2, FUT4, CCSAP, MYBL2, LDHA, SERPINB10, NNT, YWHAH, COA1, TK1, PCLAF, SEPTIN11, ACTG1, TOP2A, FOCAD, PRIM1, SCMH1, RTN3, NAA50, CENPL, NHP2, HSPD1, PHGDH, SLC16A7,
OXCT1, CBX3, BCL2, TECR, RAD1, LPCAT1, RPL4, PRPS2, RPSA, FADS1, GINS2, HELLS, CEACAM6, FLOT2, RRM1, PAICS, AP1S3, HEATR1, CTNNAL1, CCDC86, TFDP1, NXT2, RPS3, CD302, RNASEH2B,
NUCB2, MT1G, UBA2, SIGMAR1, COPS3, RBL1, PHACTR3, ASS1, CHEK1, TMOD1, TUBB, RPS18, TGM4, DDAH1, TMED8, ATP5MC3, BMP8B, AURKA, ALYREF, MYO19, SIMC1, RPS2, TMPO, EARS2, NIPA2,
FDPS, SUV39H1, VARS1, WDR43, MDC1, CDCA7, CENPU, DUT, DACH1, CSE1L, RPL6, RFC2, NKG7, C1QBP, MND1, SMPD4, RPL32, TIMELESS, DHFR, MLEC, NUCKS1, SMC1A, CHD1L, ICMT, TUBB6

Gene set: Rassf2 Knockdown Thp-1 Aml GSE141088 1
Study: GSE141088
